Organism: Homo sapiens
Source: Enrichr library LINCS L1000 Chem Pert
Set type: genes differentially expressed after treatment with a drug or compound
Resource: https://clue.io/

Up-regulated or higher (89):
ACSF2 ACTL7A ADD3 AFF1 ALDH3A1 ALMS1 ANP32A APEH ARHGAP19 ARHGAP22 ASAP2 ATP6V0E1 BET1 C5 CACNA1I CAPZA2 CAV2 CCKAR CETN3 CMAS CRBN DOCK6 ESR1 FAM120A FOXC2
GPATCH1 GPC1 GPR22 HEMK1 HERPUD1 HMOX1 HSD17B11 HSPA1L HTR3A HUNK HUS1 IFNGR1 IFT122 IGF2R IGFALS IGLV6-57 IL16 ITGA4 ITGA8 JPT2 KALRN KDM3A KERA KIF15 L1CAM
LMO4 LONP2 LOXL2 MAPRE3 NCKAP1 NOS2 NOX4 NPC1 NPR1 NR3C1 NRF1 OGT P2RY2 PDIA5 PKP3 POU4F2 PPP2R3B PPP6R1 PRMT2IP PRPF18 PTMA RBPMS RPA2 SH3BP5 SLC27A3
SLC5A6 TAF6 TALDO1 TANC2 TAS2R4 TCF20 TJAP1 UBAP2L VIPAS39 WASHC3 ZKSCAN5 ZSCAN32 ZWILCH ZWINT

Down-regulated or lower (139):
- FXYD3 (FXYD domain containing ion transport regulator 3)
- ABCC8 (ATP binding cassette subfamily C member 8)
- DDR2 (discoidin domain receptor tyrosine kinase 2)
- BLCAP (BLCAP apoptosis inducing factor)
- SATB1 (SATB homeobox 1)
- GALNT1 (polypeptide N-acetylgalactosaminyltransferase 1)
- ACTB (actin beta)
- BABAM2 (BRISC and BRCA1 A complex member 2)
- GPATCH3 (G-patch domain containing 3)
- CCDC81 (coiled-coil domain containing 81)
- TMEM109 (transmembrane protein 109)
- TSPAN3 (tetraspanin 3)
- RFC2 (replication factor C subunit 2)
- BOP1 (BOP1 ribosomal biogenesis factor)
- FRMD8 (FERM domain containing 8)
- ETS2 (ETS proto-oncogene 2, transcription factor)
- RAC2 (Rac family small GTPase 2)
- ARHGEF40 (Rho guanine nucleotide exchange factor 40)
- CES3 (carboxylesterase 3)
- ARTN (artemin)
- COIL (coilin)
- CNIH1 (cornichon family member 1)
- TOR1A (torsin family 1 member A)
- GMIP (GEM interacting protein)
- AP3S2 (adaptor related protein complex 3 subunit sigma 2)
- EDNRB (endothelin receptor type B)
- ADCY1 (adenylate cyclase 1)
- HAMP (hepcidin antimicrobial peptide)
- ERG (ETS transcription factor ERG)
- HROB (homologous recombination factor with OB-fold)
- COPZ2 (coat protein complex I subunit zeta 2)
- ATP6V1D (ATPase H+ transporting V1 subunit D)
- CYP2D6 (cytochrome P450 family 2 subfamily D member 6 (gene/pseudogene))
- GATA4 (GATA binding protein 4)
- TIMM17B (translocase of inner mitochondrial membrane 17B)
- IGFBP1 (insulin like growth factor binding protein 1)
- ADRB2 (adrenoceptor beta 2)
- ABLIM1 (actin binding LIM protein 1)
- GTPBP4 (GTP binding protein 4)
- ASIC2 (acid sensing ion channel subunit 2)
- DUSP3 (dual specificity phosphatase 3)
- CDKL5 (cyclin dependent kinase like 5)
- CORO1A (coronin 1A)
- CLDN11 (claudin 11)
- BTN3A1 (butyrophilin subfamily 3 member A1)
- GYPA (glycophorin A (MNS blood group))
- ZNF586 (zinc finger protein 586)
- PSME2 (proteasome activator subunit 2)
- ABCC6 (ATP binding cassette subfamily C member 6)
- MRPS16 (mitochondrial ribosomal protein S16)
- DEGS1 (delta 4-desaturase, sphingolipid 1)
- DAXX (death domain associated protein)
- BMAL1 (basic helix-loop-helix ARNT like 1)
- ACSBG1 (acyl-CoA synthetase bubblegum family member 1)
- MAMLD1 (mastermind like domain containing 1)
- PGM1 (phosphoglucomutase 1)
- ABHD3 (abhydrolase domain containing 3, phospholipase)
- ALAD (aminolevulinate dehydratase)
- DYNLL1 (dynein light chain LC8-type 1)
- RPN1 (ribophorin I)
- ADM (adrenomedullin)
- PUM2 (pumilio RNA binding family member 2)
- CTSD (cathepsin D)
- LAMA3 (laminin subunit alpha 3)
- TMCO1 (transmembrane and coiled-coil domains 1)
- OXCT1 (3-oxoacid CoA-transferase 1)
- FGFR3 (fibroblast growth factor receptor 3)
- CD84 (CD84 molecule)
- RETREG2 (reticulophagy regulator family member 2)
- FLAD1 (flavin adenine dinucleotide synthetase 1)
- ADAM5 (ADAM metallopeptidase domain 5 (pseudogene))
- FST (follistatin)
- ANKRD46 (ankyrin repeat domain 46)
- NOP14-AS1 (NOP14 antisense RNA 1)
- ADGRB3 (adhesion G protein-coupled receptor B3)
- CMKLR1 (chemerin chemokine-like receptor 1)
- DCPS (decapping enzyme, scavenger)
- CD47 (CD47 molecule)
- ATRX (ATRX chromatin remodeler)
- EHMT1 (euchromatic histone lysine methyltransferase 1)
- KIFBP (kinesin family binding protein)
- GYG2 (glycogenin 2)
- CALR (calreticulin)
- PAFAH1B3 (platelet activating factor acetylhydrolase 1b catalytic subunit 3)
- AKTIP (AKT interacting protein)
- STAT5B (signal transducer and activator of transcription 5B)
- PLEKHJ1 (pleckstrin homology domain containing J1)
- CYB5B (cytochrome b5 type B)
- ATP5MJ (ATP synthase membrane subunit j)
- INPP1 (inositol polyphosphate-1-phosphatase)
- LAGE3 (L antigen family member 3)
- ACOT7 (acyl-CoA thioesterase 7)
- ACOX1 (acyl-CoA oxidase 1)
- ETV5 (ETS variant transcription factor 5)
- CPNE6 (copine 6)
- DNPH1 (2'-deoxynucleoside 5'-phosphate N-hydrolase 1)
- FBRS (fibrosin)
- PRKACA (protein kinase cAMP-activated catalytic subunit alpha)
- COL5A1 (collagen type V alpha 1 chain)
- AKT2 (AKT serine/threonine kinase 2)
- AOAH (acyloxyacyl hydrolase)
- SACK1E (scaffolding CK1 anchoring protein E)
- COPS8 (COP9 signalosome subunit 8)
- APOA1 (apolipoprotein A1)
- STK25 (serine/threonine kinase 25)
- EIF4G1 (eukaryotic translation initiation factor 4 gamma 1)
- FCAR (Fc alpha receptor)
- DIO2 (iodothyronine deiodinase 2)
- PIERCE1 (piercer of microtubule wall 1)
- CNTLN (centlein)
- CHL1 (cell adhesion molecule L1 like)
- SSBP2 (single stranded DNA binding protein 2)
- CD86 (CD86 molecule)
- ADCY2 (adenylate cyclase 2)
- FAM215A (family with sequence similarity 215 member A)
- FGFR2 (fibroblast growth factor receptor 2)
- ESRRA (estrogen related receptor alpha)
- AOX1 (aldehyde oxidase 1)
- ELAVL4 (ELAV like RNA binding protein 4)
- LINC01558 (long intergenic non-protein coding RNA 1558)
- ZDHHC6 (zDHHC palmitoyltransferase 6)
- DBP (D-box binding PAR bZIP transcription factor)
- DSCR4 (Down syndrome critical region 4)
- PPWD1 (peptidylprolyl isomerase domain and WD repeat containing 1)
- ASB1 (ankyrin repeat and SOCS box containing 1)
- HOXD10 (homeobox D10)
- FERMT2 (FERM domain containing kindlin 2)
- ABCG1 (ATP binding cassette subfamily G member 1)
- GFI1B (growth factor independent 1B transcriptional repressor)
- EIF5A2 (eukaryotic translation initiation factor 5A2)
- H2BC5 (H2B clustered histone 5)
- TPD52L2 (TPD52 like 2)
- DBN1 (drebrin 1)
- BEND5 (BEN domain containing 5)
- LSR (lipolysis stimulated lipoprotein receptor)
- CPS1 (carbamoyl-phosphate synthase 1)
- CCL5 (C-C motif chemokine ligand 5)
- CCT7 (chaperonin containing TCP1 subunit 7)
- FRZB (frizzled related protein)

Set: CPC009 A549 24H-BRD-K40373196-10.0
